Gene set: Genes Up-Regulated In HD Markers In NSCs GSE74201
Species: Homo sapiens
Database: Enrichr library HDSigDB Human 2021
Study: GSE74201
Set type: gene signatures collected for Huntington's disease research
Resource: https://www.hdinhd.org/

Genes (292):
ABCG1, ACOT1, ACOT2, ACOT4, ACYP2, ADAM12, ADAMTS15, ADARB2, ADGRF1, ADGRG6, ADH1A, ADH1B, ADH1C, ALPK2, AMBN, ANKRD22, ANO2, ANO4, AP1S3, APLN, ARAP2, ARHGAP24, ARHGDIG, ATP1A3, ATP8A2,
B4GALNT1, BARX2, BDH1, BEND7, BEX1, BEX2, BOK, C1QL4, CADPS2, CALN1, CAMK2N2, CASQ1, CAT, CAV1, CAV2, CAVIN1, CCDC125, CCDC126, CCSER1, CD38, CD80, CDH26, CDHR1, CHAC1, CNN1,
CNTN2, CNTNAP2, CNTNAP5, COL5A3, COMT, CPNE8, CPT1A, CRACDL, CTHRC1, CXADR, CYP19A1, CYP26A1, CYP2J2, DBNDD2, DCC, DCLK1, DENND2D, DKK2, DLGAP3, DLL4, DOCK3, DOCK9, DRD1, DSC3, DSCAM,
DUSP13B, DUSP2, ECEL1, EDN1, ELAVL4, ELF3, ELOVL2, ELOVL7, ENPP4, EPHX4, ESRP1, FAM110C, FAM124A, FAM171B, FAM184A, FAM221A, FBLN5, FBXL16, FGF8, FHIP1A, FLT1, FOXP2, FREM2, FZD8, GABRQ,
GADD45B, GALNT17, GC, GFRA3, GIPC2, GLRB, GP5, GPA33, GPM6A, GPR119, GPR143, GPR27, GPR65, GPRIN3, GRID2, GRM3, GUCY1A2, H1-3, HAPLN1, HBEGF, HEG1, HID1, HLA-DQA1, HLA-DQA2, HMGCS1,
HNMT, HORMAD1, HOXA7, HOXB2, HOXC10, HOXD10, HRH2, HRH3, HRK, HTR3B, IGFBP5, IHO1, INSM1, ISM1, ITGB8, JDP2, JPH2, KCNC3, KCNIP3, KCNJ11, KCNJ8, KCNK2, KCNQ1, KIAA0319, KISS1R,
KLF15, KLF4, KLF5, KLHL14, L3MBTL4, LAMC2, LINGO2, LMX1B, LONRF2, LRRC7, LTC4S, LVRN, MAP6, MEIS1, MEOX2, MFAP5, MLANA, MLIP, MOCOS, MPPED1, MSC, MTUS2, MYL9, MYLK3, MYMK,
MYRIP, NDST3, NEBL, NEXN, NHLRC1, NIBAN1, NIPAL1, NIPAL4, NOS1, NPAS4, NPFFR2, NUAK1, NXPH4, OBP2A, OBP2B, OLFML1, OPRK1, PALM2AKAP2, PAX5, PAX7, PCDHA11, PCYT2, PDPN, PFN4, PHOX2B,
PIK3AP1, PKIA, PKP2, PLA2G7, PLAC8, PPP1R17, PRLR, PSMB9, PTK6, PTPN5, RALYL, RAPSN, RASEF, RASGRF2, RBFOX1, RBP7, REEP1, RHBDL3, RLN1, RLN2, RPP25, RTN4RL1, RYR1, S1PR1, SCG3,
SDC2, SELENOI, SEZ6L, SHISAL1, SIX3, SIX6, SLAIN1, SLC1A4, SLC24A2, SLC24A3, SLC27A2, SLC30A3, SLC51A, SLC5A11, SLC6A1, SLC6A11, SLC7A1, SLC7A5, SLITRK3, SMPDL3B, SNCB, SNTG1, SOST, SOX1, SOX2-OT,
SP8, SPOCK1, SPP1, SST, SSTR2, ST14, STK32B, STYXL2, SV2B, SYT1, TAGLN, TBX22, TCEAL7, TDH, TDRD6, TENM1, TENT5C, TEX15, THBS1, THNSL2, TMEM132E, TMEM40, TNFSF13B, TOM1L1, TP63,
TPRG1, UBL4B, ULBP1, ULBP2, ULBP3, USP18, USP41P, WIF1, WNT1, WNT8B, XIRP1, ZC2HC1C, ZDHHC2, ZFP3, ZFP57, ZNF121, ZNF804B
